Set: GPR35 knockdown 96h HEPG2
Species: Homo sapiens
Database: Enrichr library L1000 Kinase and GPCR Perturbations
Set type: genes differentially expressed after knockdown, knockout, mutation or overexpression of the named gene
Resource: https://clue.io/

Up-regulated or higher (300):
ABHD8, ADAM11, ADAM22, ADAM30, ADAMTS6, ADCY10, ADGRV1, ADM2, ADPRH, AGRP, ALK, ALX4, ANGEL1, ANKS1B, ARAF, ARHGAP26, ARHGAP33, ARHGEF12, ARL15, ASIC2, ATP2B3, BMP7, BMPR1A, BTN2A1, BTN2A3P,
BTRC, CACNA1B, CACNA1G, CACNG2, CADPS, CARF, CC2D1A, CDK5R1, CDKAL1, CDX4, CELA3A, CEP104, CERNA1, CFAP44, CFAP74, CHRNA10, CHRNB3, CHRND, CLPS, CNOT4, COLQ, CPA2, CPLANE2, CRHR2, CROCCP3,
CRYGA, CSPP1, CT55, CUL3, CYP2C19, CYP39A1, DCAF13, DCAF15, DLGAP1, DLX6, DMC1, DNAH2, DOK3, DOT1L, DRD2, DRD4, DTX3, EDDM3A, EHMT2, ELK4, EPHB2, ETV6, EZH1, FAABTP, FAM168A,
FAM224A, FGF8, FKBPL, FLJ11292, FN3K, FRMD4B, FRS3, FTSJ3, FUBP1, GABRG3, GADD45GIP1, GALNT8, GAPDH, GHR, GJC2, GNAT1, GNAT2, GNAT3, GNL1, GNL3LP1, GPATCH1, GPR4, GPR75, GRM7, GSTCD,
GTPBP10, H2AC15, H6PD, HCG4, HCG4B, HCRT, HES2, HOXD9, HRH3, HTR2C, HTR4, HTR7P1, IAPP, ICA1, IDUA, IFNA10, IFNA16, IFNA6, IFNW1, IL23A, IMPG1, INPP5B, IRF2BP1, JPH2, KALRN,
KAZALD1, KCNC3, KCND3, KIF25, KMT2D, KRTAP4-7, L3MBTL1, LBX1, LCMT2, LFNG, LILRA5, LINC00115, LINC00474, LINC02249, LINC03124, LOC100130741, LOC220077, LOC257152, LOC647070, LPA, LPAL2, LRIT1, LRTM1, LY6G6E, LZTS1,
MAGI1, MAML3, MAN1A2, MAP3K13, MAU2, MBL1P, MCF2, MIER2, MLN, MTUS2, MUSK, MYL5, MZF1, NCDN, NCOA2, NEURL1, NF1, NFATC4, NIPAL3, NKX6-1, NMBR, NOVA2, NR5A1, NRP2, NSD1,
NUP214, OGT, OR12D2, OR5I1, OR7C1, OR7C2, OSBPL7, OTUB1, PAX4, PCDHA5, PCDHB17P, PCDHGC3, PDE11A, PDE7B, PFKFB4, PHAF1, PHF2, PHF24, PHF3, PHKA1, PHKA2, PLA2G2E, PLSCR2, PNLIPRP1, POLR1HASP,
POU3F3, PPIL2, PRAF2, PRKCG, PRMT8, PRO2964, PRPH2, PSG11, PSMC5, PSMD5, PTGS2, PTPRJ, RAB40AL, RAPSN, RARB, RARS2, RASSF8, RBFOX2, RBM41, RBMXL2, RCVRN, RFX1, RLN1, RNF40, RPA4,
RPAP2, RPL27, RPS28, RRAGB, RRH, RXRB, RYR3, SCAND2P, SH2D3C, SH3TC2, SLC13A2, SLC28A3, SMIM7, SNTB2, SPATA6L, SPI1, SPICE1, SPIDR, SPTB, SPTLC3, ST20, SUGP1, SUPT3H, SYT5, SZT2,
TAF1, TAF6L, TAPT1, TAS2R14, TAS2R8, TBX2, TECPR2, TECTA, TEX41, THRA, TIAM1, TIMM8A, TLX2, TM2D1, TMEM39B, TMEM8B, TNR, TREH, TRIM27, TRIM46, TRIP11, TRPM3, TTLL5, UBE2W, UBR2,
VENTXP1, VPS13D, WARS2, WDR46, WRNIP1, ZBTB22, ZBTB7A, ZER1, ZFTRAF1, ZKSCAN8, ZNF154, ZNF174, ZNF205-AS1, ZNF224, ZNF227, ZNF235, ZNF3, ZNF343, ZNF362, ZNF45, ZNF589, ZNF75D, ZNF771, ZNF780B, ZSCAN32

Down-regulated or lower (300):
ABCB8 ABCF2 ACADS ACO1 ACSM1 ACTB ADAM10 AGFG1 AGPAT3 ANXA7 APOL2 ARHGEF11 ARHGEF16 ARMC6 ARRB1 ARSB ASIC4 ASMT ASS1 ATP9B ATRN AVPR2 B4GALT1 B4GALT2 BCL2L11
BET1L BICDL1 BLVRA BMP1 BTD BUB1 C11orf16 C13ORF41 CACNG5 CAPN11 CAPZA2 CASZ1 CCDC57 CCDC93 CCN2 CDC25C CELF3 CEMP1 CENPO CEP43 CERS2 CIB2 CLN6 CLUH CNNM3
CNPY4 CRACDL CRYGB CRYGC CS CSF2 CSN1S1 CSNK1A1 CSNK1E CSNK1G3 CUL2 CYP2A7P1 DAP3 DARS2 DCTN2 DDX18 DDX28 DENND4B DGKE DHRS7B DNAJA3 DNAJC13 DRG1 DUS2 E2F4
ECE1 EPHB1 ETV3 EXOC6B FAM110D FANCA FGF23 FIRRM FOXB1 FTL GABPB1 GCKR GCNT4 GEMIN2 GET1 GIPR GJA8 GML GMPPB GNA12 GNAS GNPDA1 GPR31 GRIP2 GTF2A2
GTPBP1 H2BC13 H2BC15 HDAC3 HMGXB3 HNF1A HNF4A HPS6 HROB HSPA9 HTR1D HTR6 HTT HUWE1 ICMT IDI2-AS1 IGF2R IGHA1 IL21R ITGB1 ITSN1 KATNA1 KDELR2 KIF1C KLF17P1
KPLCE KRT35 KRT8 KSR1 LAMP1 LMNA LMTK2 LOC100131825 LRRC75B LSS MAFK MAN2B1 MAP1LC3C MAPK11 MDH1 MED25 MNX1 MOGAT2 MPL MROH9 MRPL18 MRTFA MTSS2 MVK MYBPC3
MYH14 MYH9 NAGLU NCAPG2 NCBP1 NDST1 NDUFAF5 NECTIN1 NEU2 NFKB2 NOP56 NR2F6 NUP188 NUP85 OCLN OR1E1 OR2H2 OSGIN1 OTUD7B PADI4 PAK2 PCBD1 PCNA PCYT1A PCYT1B
PELP1 PFKFB2 PHLPP2 PIK3R4 PKP3 PLA2G10 PLAAT2 PLEKHM2 PLIN2 PMVK PNPLA2 POLDIP3 POLG POLR2F POLR3F PRAMEF11 PRKAB2 PSEN2 PSMB5 PSPN PTGDR RAB3B RAB3IL1 RABL3 RBBP9
RBL1 RBP3 RCE1 RECQL5 RFC4 RHEB RHOA RMND5B RNASE1 RNF31 RNH1 RPL32 RPLP0 RPS13 RPS6KA4 RPS7 RRBP1 RTCB SBF1 SCAF8 SDHAP1 SEC23B SFI1 SFT2D2 SGK2
SGPL1 SHPK SIPA1L3 SKP1 SLC12A4 SLC19A1 SLC19A4P SLC25A23 SLC25A3 SLC2A4 SLC2A8 SLC39A1 SLC67A2 SLC9D1 SLCO5A1 SMG6 SMIM2 SNX3 SOCS3 SOCS7 SPART SPECC1L SPON2 SQSTM1 SRC
SRCAP SSTR5 SSUH2 STIM1 STRN SUN2 TAFAZZIN TBC1D29P TBX19 TCP1 TIMELESS TMCO1 TMEM127 TNXB TOE1 TOLLIP TOMM22 TOP3A TP53I11 TRAF3 TRGV5 TRPC3 TTC21B TTC38 TTLL12
TUBB7P TUFM UBAP2 UBE2B UBE2D4 UBE2NL ULK2 UNKL USP2 USP32 VAV2 WDR76 WNT8B WRAP53 WTAP WWC1 XPO1 YIPF6 ZC3HAV1 ZDHHC18 ZNF212 ZNF280A ZNF286A ZNF639 ZSCAN12
